Organism: Homo sapiens
Source: Enrichr library LINCS L1000 Chem Pert
Set type: genes differentially expressed after treatment with a drug or compound
Resource: https://clue.io/

Up-regulated or higher (35):
AAGAB, AAK1, ABCA5, ABCA6, ACRV1, ADAM20, AHNAK, ARHGAP33, ASMT, CALD1, CCHCR1, CCNE2, CCNF, CDK4, CHRM5, COL1A1, CTSL, CYB5B, CYP2A7, EDA, FOXI1, GRM4, HSPH1, IGFBP1, IGHM,
MAIP1, MELK, MVB12B, NOLC1, NOTCH1, NPRL3, PROS1, PTK2B, PYCR1, XK

Down-regulated or lower (30):
- AKR1B1 (aldo-keto reductase family 1 member B)
- ARMH3 (armadillo like helical domain containing 3)
- ATXN10 (ataxin 10)
- CBX8 (chromobox 8)
- CD84 (CD84 molecule)
- CERS4 (ceramide synthase 4)
- CHD8 (chromodomain helicase DNA binding protein 8)
- CMPK1 (cytidine/uridine monophosphate kinase 1)
- CRYGB (crystallin gamma B)
- EFHD1 (EF-hand domain family member D1)
- G6PC2 (glucose-6-phosphatase catalytic subunit 2)
- GCAT (glycine C-acetyltransferase)
- HNF4A (hepatocyte nuclear factor 4 alpha)
- HTR5A (5-hydroxytryptamine receptor 5A)
- INTS9 (integrator complex subunit 9)
- ITCH (itchy E3 ubiquitin protein ligase)
- JUN (Jun proto-oncogene, AP-1 transcription factor subunit)
- KIF14 (kinesin family member 14)
- KIR3DL1 (killer cell immunoglobulin like receptor, three Ig domains and long cytoplasmic tail 1)
- KRT31 (keratin 31)
- LMX1B (LIM homeobox transcription factor 1 beta)
- MAP7D1 (MAP7 domain containing 1)
- NCR1 (natural cytotoxicity triggering receptor 1)
- NUDT7 (nudix hydrolase 7)
- PCBD1 (pterin-4 alpha-carbinolamine dehydratase 1)
- PMVK (phosphomevalonate kinase)
- PPP2R5A (protein phosphatase 2 regulatory subunit B'alpha)
- RFX5 (regulatory factor X5)
- SYK (spleen associated tyrosine kinase)
- TAFAZZIN (tafazzin, phospholipid-lysophospholipid transacylase)

Set: CPC006 A549 6H-trifluoperazine dihydrochloride-10.0
